Organism: Homo sapiens
Source: Enrichr library LINCS L1000 Chem Pert
Set type: genes differentially expressed after treatment with a drug or compound
Resource: https://clue.io/

Up-regulated or higher (56):
KDR, HK1, UGDH, HNRNPH2, AK2, IMPG1, TRPM3, FAM50A, CRY2, RELB, ABCF2, CD4, BICD1, LHX1, ALDH3A2, KIAA0894, ALG12, IL5RA, DPT, BIRC2, SHCBP1L, ERG28, NUDT21, IL22RA1, BBS4,
CHRNG, PRCP, BIRC3, ADGRL4, BTF3P11, PROS1, DPYSL4, SIGLEC8, COLQ, NPTN, ATXN3, TPI1, CASQ1, CAPN10, JPT2, INF2, NEU2, KATNB1, NPRL3, COLEC12, DTX2, COMMD4, CD3E, GUF1, HLA-F-AS1,
FERMT2, C11orf71, SOS2, ZNF473, DHX38, GYS1

Down-regulated or lower (59):
- AAK1 (AP2 associated kinase 1)
- ABHD2 (abhydrolase domain containing 2, acylglycerol lipase)
- ADH5 (alcohol dehydrogenase 5 (class III), chi polypeptide)
- AQP1 (aquaporin 1 (Colton blood group))
- ATP2B4 (ATPase plasma membrane Ca2+ transporting 4)
- ATP6V1D (ATPase H+ transporting V1 subunit D)
- AURKA (aurora kinase A)
- CACTIN (cactin, spliceosome C complex subunit)
- CASKIN2 (CASK interacting protein 2)
- CDHR1 (cadherin related family member 1)
- CDK19 (cyclin dependent kinase 19)
- CDV3 (CDV3 homolog)
- CLDN7 (claudin 7)
- CNTN1 (contactin 1)
- COL4A3 (collagen type IV alpha 3 chain)
- CPS1-IT1 (CPS1 intronic transcript 1)
- DDX19A (DEAD-box helicase 19A)
- DHFR (dihydrofolate reductase)
- DNAH17 (dynein axonemal heavy chain 17)
- DNPH1 (2'-deoxynucleoside 5'-phosphate N-hydrolase 1)
- DPY19L2P2 (DPY19L2 pseudogene 2)
- EED (embryonic ectoderm development)
- EHD1 (EH domain containing 1)
- EPS8L2 (EPS8 signaling adaptor L2)
- ERC2 (ELKS/RAB6-interacting/CAST family member 2)
- ERLIN1 (ER lipid raft associated 1)
- FADS3 (fatty acid desaturase 3)
- FAM149B1 (family with sequence similarity 149 member B1)
- FKBP4 (FKBP prolyl isomerase 4)
- FOLH1 (folate hydrolase 1)
- GDI2 (GDP dissociation inhibitor 2)
- GPAA1 (glycosylphosphatidylinositol anchor attachment 1)
- GRIA3 (glutamate ionotropic receptor AMPA type subunit 3)
- HADHB (hydroxyacyl-CoA dehydrogenase trifunctional multienzyme complex subunit beta)
- HS3ST1 (heparan sulfate-glucosamine 3-sulfotransferase 1)
- HSPH1 (heat shock protein family H (Hsp110) member 1)
- IFNA2 (interferon alpha 2)
- IGHM (immunoglobulin heavy constant mu)
- INPP1 (inositol polyphosphate-1-phosphatase)
- KNOP1 (lysine rich nucleolar protein 1)
- L1CAM (L1 cell adhesion molecule)
- LAMB4 (laminin subunit beta 4)
- MBNL1 (muscleblind like splicing regulator 1)
- MELK (maternal embryonic leucine zipper kinase)
- NREP (neuronal regeneration related protein)
- PLXDC1 (plexin domain containing 1)
- PLXNA1 (plexin A1)
- RAB5A (RAB5A, member RAS oncogene family)
- RFX1 (regulatory factor X1)
- RTN2 (reticulon 2)
- SESN1 (sestrin 1)
- SGF29 (SAGA complex associated factor 29)
- SIKE1 (suppressor of IKBKE 1)
- SLC22A1 (solute carrier family 22 member 1)
- SLC26A1 (solute carrier family 26 member 1)
- SSTR3 (somatostatin receptor 3)
- TERF2IP (TERF2 interacting protein)
- ZNF586 (zinc finger protein 586)
- ZW10 (zw10 kinetochore protein)

Gene set: CPC014 A549 6H-a-1065-10.0
